Gene list: 9hr ajmaline
Species: Rattus norvegicus
Database: Enrichr library TG GATES 2020
Set type: genes differentially expressed in rat or human cells and tissues after a compound
Resource: https://toxico.nibiohn.go.jp/english/

Genes (483):
Hamp, Exoc6b, Cdkn1a, Nek7, Lepr, Vwa8, Idnk, Dpyd, Csrp2, Prex1, Josd2, Aldh6a1, Upf3b, Zfp688, Setd4, Fndc3b, Dtnb, Tead1, Epcam, Gsta3, Cep295, Erc1, Acss3, Esrrg, Resf1,
Cmss1, Map2k6, Med31, Slc22a23, Ptprk, Sergef, Ptprd, Babam2, Arb2a, Rprm, Serpina7, Smchd1, Fzd1, Hspb8, Cct6a, Trim47, Dynll2, Ube2e1, Aplp2, Myo1d, Colec12, Cdc42bpa, Bex3, Skida1, Parp4,
Sult2a6, Uqcc5, Wdr70, Akap7, Sipa1l1, ZFP750, Focad, Mettl15, Qtman, Cdpf1, Sorl1, Adk, Tbc1d22a, Atp2b2, Ppp1r14a, Smg5, Phlda3, Bmp2k, Syne1, Abcg8, Pitpnc1, Asph, Cdc23, Htatip2, Phkb,
Thg1l, Synpo, Myo5b, Clpb, Psd3, Vps13b, Cux1, Pdgfc, Hsph1, Fto, Ifitm3, Psmc5, Cask, Stau2, Ptbp3, Cdk19, Hddc3, Dennd1a, Dab1, LOC100365089, Lclat1, Exosc5, Ugt2b1, Csnk2a1, Grem2,
Gbp7, Clcn5, Adamts12, Esm1, App, Arl4a, Slc25a28, Acsl1, Timm8b, Tmem41a, Zfp612, Tomm5, Ptpn4, Siral2, Mphosph8, Cacng7, Tspyl4, Fam174c, Mars1, Ascc3, Rsrc1, Patj, Apbb2, Mcts2, Nsf,
Xrcc4, Tfdp2, Mrpl49, Tsen54, Pld1, Slc39a11, TIC1, Itpr2, ST7-OT3, Cdkal1, SUPT3, Abcb11, Smim26, Mertk, Zbtb4, Vti1a, Tcf12, Phldb2, Thoc2, Klf12, Mix23, LOC100912002, Srxn1, Cpt1a, P2rx7,
Large1, Antxr2, Myc, Bcl2l1, Enox2, Nfia, Pf4, Osgin1, Malsu1, Pop7, Prim2, Plce1, Dlgap1, Id4, Nox4, Adam10, Lrpprc, Homer1, Rhob, Pkp4, Rangrf, Srrm2, Rnls, Abcc8, Dpy19l3,
Kif16b, Sh3gl3, Mthfr, Heatr4, Atp9b, Dusp7, Faf1, Plcb1, Zfp207, Pdk4, Slc6a9, Slc25a13, Gadd45g, Acacb, Bmp8a, Jund, Btbd9, Bltp1, Rab24, Cacna1d, Map3k20, Cox17, Fig4, Sdc1, Bloc1s2,
Ddit3, LOC100909739, Utrn, Msn, Tmem17, Mgmt, Il1r1, Snd1, Cdyl2, Btg2, Scaper, Rnd1, Zfas1, Pnpla3, Cklf, Arhgap26, Luc7l3, Zfp511, Pagr1, Prkdc, Abcc3, H2AW, Hexim2, Farp1, Cog5,
Acox3, CRXOS, Slc20a2, Mad1l1, Dock7, RT1-S3, Dock9, Pcca, Thrb, Pcsk6, Zfp874b, Tubb4b, Gbe1, Agmo, Ttc27, Prkacb, Cnksr3, Gas5, Nudt16, Nsd3, C8h15orf61, Stx8, Ankrd24, Acaca, Irgq,
RT1-CE1, Golt1a, Pola1, Ranbp17, Zfp704, Dnajb2, Rptor, Mapkap1, NAIP3, Crppa, Nbas, Smyd3, Tmem86a, Deptor, Ghrl, Slc25a23, Bbs9, Nr3c1, Cadps2, Efna1, Rxra, Fbxl17l1, Wwox, C12h12orf43, Manea,
Wfdc2, Edem1, Casp4, Nlk, Stxbp6, Fmc1, Jam2, Slc22a8, Tuba4a, Lpin1, Cemip, Slc22a25, Atp6ap1l, Sys1, Cldn14, Stambpl1, Thada, Tmem141, Stk4, Ahsa1, Elovl5, Neo1, Ppih, Slc10a7, Hhex,
Nr5a2, Fars2, Exoc2, Clec2d2l2, Cdc50b, Ralgapa1, Coprs, Fam107b, Ca3, U2af1, Gphn, Srbd1, Cadm1, Nln, Xtbd1, Agap1, Zranb3, Bcas3, Zbtb20, Insr, RGD1559600, Ppid, Lrba, Syne2, Ext1,
Abtb3, Fhit, Osbpl8, Tgif1, Cyp3a18, Hycc2, Prcp, Usp9x, Snrpf, Msi2, Sel1l, Tnfaip3, RT1-T24-4, Mst1, Ccnl2, Mrpl34, Ano7, Arhgap21, Serf1, Macrod2, Trio, Ccdc91, Abhd2, Sphk2, Sgpl1,
Iqgap2, Scarb1, LOC100912167, Polr2a, Chordc1, Chn2, Opa3, Rnf151, Tmem250, Veph1, Mafb, Slc25a21, Ipo11, Nampt, Arhgap6, Rrp8, Apob, Adgrv1, Acot12, Mphosph6, Aimp1, Id2, Tfpt, Wwp2, Slc4a4,
Phlda2, Lsm2, Hacl1, Zdhhc14, Ctf1, Reps2, Stac3, Kifc2, Smad7, Shank2, Sugct, Tprn, Foxn3, Asb5, Bcl6, Eefsec, Sipa1l2, Zswim7, Slc22a30, Armh3, Tubb2a, Txnrd1, Snrpd1, Dync2h1, Gclc,
Akr7a3, Lyst, Itpka, Tc2n, Prkca, Wfdc3, Khdrbs3, Tmem37, Insig1, Scnm1, Rem2, Mpeg1, Klf3, Bambi, Pdss2, Rad51b, Pkn1, Atg7, Lrp1, L3hypdh, Ier3, Atf6, Prkcel1, Rhbdf1, C10h1orf35,
Efna5, Atp8a1, Msln, Pip4p2, Abitram, Fra10ac1, Snrnp25, LOC102549726, Akip1, Fggy, Pard3, Tm2d3, Hes1, Hebp2, Arap2, Trappc9, Tln2, Gnat1, Bag3, St6gal1, Fgfr2, Tasp1, Eipr1, Cyfip2, Itpr1,
Acadsb, Zscan12, Eppk1, Gfra1, Nr3c2, Arhgap18, Kat2b, Cish, Ercc6l2, Camk2n1, Dnajc12, Slc16a6, Scfd2, Adrm1, Dis3l2, Copg2, Sbf2, S100a13, LOC102552343, Vps41, Ddah1, Thrsp, Dym, Fndc3a, Adarb1,
Ncoa1, Atp11c, Vps8, Myo5c, Slc35e3, Atp11a, Rnf213, Pik3c2g
